CRCGN011_HEPG2_24H:I07
Homo sapiens, Harmonizome dataset Carcinogenome Chemical Perturbation Carcinogenicity Signatures

ITE 20.96 um perturbation at 24 h in HEPG2 (Carcinogenome)

Set type: small molecule perturbation
Association: gene-small molecule perturbation associations by differential expression of gene following small molecule perturbation
Measurement: gene expression by L1000 assay

Increased expression (66):
- KIFBP (kinesin family binding protein)
- CNPY3 (canopy FGF signaling regulator 3)
- INPP4B (inositol polyphosphate-4-phosphatase type II B)
- E2F2 (E2F transcription factor 2)
- ETS1 (ETS proto-oncogene 1, transcription factor)
- PRR15L (proline rich 15 like)
- MAP7 (microtubule associated protein 7)
- VAT1 (vesicle amine transport 1)
- CXCL2 (C-X-C motif chemokine ligand 2)
- VAV3 (vav guanine nucleotide exchange factor 3)
- MEST (mesoderm specific transcript)
- KCNK1 (potassium two pore domain channel subfamily K member 1)
- SQOR (sulfide quinone oxidoreductase)
- MVP (major vault protein)
- NFATC4 (nuclear factor of activated T cells 4)
- NUDT9 (nudix hydrolase 9)
- WDTC1 (WD and tetratricopeptide repeats 1)
- POLD4 (DNA polymerase delta 4, accessory subunit)
- STAP2 (signal transducing adaptor family member 2)
- SLC27A3 (solute carrier family 27 member 3)
- IKZF1 (IKAROS family zinc finger 1)
- CDKL2 (cyclin dependent kinase like 2)
- MMP2 (matrix metallopeptidase 2)
- TBXA2R (thromboxane A2 receptor)
- H2AP (H2A.P histone)
- GATA2 (GATA binding protein 2)
- ABL2 (ABL proto-oncogene 2, non-receptor tyrosine kinase)
- H2BC21 (H2B clustered histone 21)
- CYP17A1 (cytochrome P450 family 17 subfamily A member 1)
- EDN1 (endothelin 1)
- BTNL8 (butyrophilin like 8)
- ACOT9 (acyl-CoA thioesterase 9)
- PLA2G4A (phospholipase A2 group IVA)
- GLRX (glutaredoxin)
- PHKA1 (phosphorylase kinase regulatory subunit alpha 1)
- EFCC1 (EF-hand and coiled-coil domain containing 1)
- ETFB (electron transfer flavoprotein subunit beta)
- WNT11 (Wnt family member 11)
- PSG6 (pregnancy specific beta-1-glycoprotein 6)
- HPGDS (hematopoietic prostaglandin D synthase)
- OR2C1 (olfactory receptor family 2 subfamily C member 1)
- BPY2B (basic charge Y-linked 2B)
- TH (tyrosine hydroxylase)
- MICU2 (mitochondrial calcium uptake 2)
- ZFP36 (ZFP36 zinc finger CCCH-type)
- HPRT1 (hypoxanthine phosphoribosyltransferase 1)
- PSG9 (pregnancy specific beta-1-glycoprotein 9)
- SNX7 (sorting nexin 7)
- BMP10 (bone morphogenetic protein 10)
- GCNT4 (glucosaminyl (N-acetyl) transferase 4)
- NDOR1 (NADPH dependent diflavin oxidoreductase 1)
- PSG5 (pregnancy specific beta-1-glycoprotein 5)
- CCDC87 (coiled-coil domain containing 87)
- TRPM6 (transient receptor potential cation channel subfamily M member 6)
- STN1 (STN1 subunit of CST complex)
- OR2H1 (olfactory receptor family 2 subfamily H member 1)
- PLSCR2 (phospholipid scramblase 2)
- SYNGAP1 (synaptic Ras GTPase activating protein 1)
- SPRYD7 (SPRY domain containing 7)
- TRIM2 (tripartite motif containing 2)
- TEP1 (telomerase associated protein 1)
- VPS11 (VPS11 core subunit of CORVET and HOPS complexes)
- H1-3 (H1.3 linker histone, cluster member)
- IFNA21 (interferon alpha 21)
- CCR3 (C-C motif chemokine receptor 3)
- DNAH2 (dynein axonemal heavy chain 2)

Decreased expression (38):
YTHDF1, LOC124907782, CDKN1B, LDHD, FBXL12, HACD3, SLC25A13, GOLT1B, ST6GALNAC2, CEBPA, CCNB2, GNAS, VDAC1, PLEKHJ1, RNF167, FHL2, LBR, PLK1, TYK2, ARHGEF2, NRIP1, NUP62, DHRS7, TCERG1, EIF5,
ABCF3, HEATR1, C5, DDX3Y, SLC5A6, RPS5, NDUFS7, CDKN2A, TCEAL4, B4GAT1, FARP2, SLC35B1, HEATR3
